# CPC016 A549 6H-BRD-K80348542-10.0

Organism: Homo sapiens
Source: Enrichr library LINCS L1000 Chem Pert
Set type: genes differentially expressed after treatment with a drug or compound
Resource: https://clue.io/

Up-regulated or higher (160):
C6orf62, RAD50, BEND5, PRCP, CD244, KLHDC8A, GORASP2, PRKAR1A, TAF4, RAB3GAP2, PRKAR1B, NPRL3, SPACA9, ATP11A, B9D2, JPT2, NABP1, FGFBP1, ITGA6, CYP3A7, ATPAF2, GPR107, BIN2, ARFIP2, PKP3,
CCDC6, ITGA5, DLEC1, ANKRD17, PHKB, CACNG4, GFAP, ALDH7A1, PAIP1, AMDHD2, ATP2B3, HOMER2, ABCF2, ECH1, EPB41L2, TLCD3A, ARHGAP35, IPO9, KIF5C, ARIH1, PNMA2, PGM5, ATAD3A, ANGPTL2, EHD2,
CDC20, CYTH1, UTP14A, CLDN7, ACKR4, P4HA2, BAG4, HNRNPAB, TAF1A, NRSN2, POLR1C, ADAMTS7, GYPA, C11orf71, ABCA5, ARHGAP33, CALU, PWP1, FMO2, TRIM13, ADRA2A, CACNG5, CHD8, ATP2B1, H2AC11,
NOX4, EDEM1, ARID5B, ERBB3, IFNA2, HNF4G, SMYD3, CD44, BCLAF1, SYK, CLDN15, CCKBR, FBXL12, APOOL, CA4, ATP1A1, REG1CP, ARSD, PAN2, QKI, ADRA2B, LSM14A, ATP6V1F, EVL, CXCR5,
GHRHR, APBA1, CAPN10, H2BC4, HOXD1, CPN2, AQP1, EIF1AX, CREB3L1, EDEM3, CCDC59, HEMK1, FRY, DARS1, OCM2, HDAC6, RNF167, AURKA, CCNC, FGF6, ABCA6, ANXA4, AKR1B1, CENPF, ANKRD10,
UBQLN2, CCR9, HCFC2, CARMIL1, CDKN1C, COPZ2, EI24, GARRE1, LRRC14, FAM149B1, GZMA, EN1, OPLAH, FAIM, ATP6V0E2, MPC2, EIF4EBP2, CCND2, XBP1, CRBN, BAP1, CCL25, NPHP4, FOXF1, C1orf35,
GALNS, ART1, PSMD9, KCNK5, GTF3C2, NOS3, GLP2R, SLC35A1, BIRC5, LAP3

Down-regulated or lower (87):
ACAA1, ACTL7A, ACTN4, ADAMTS2, AGGF1, AKAP13, ALDH9A1, ALDOA, AMZ2, ANPEP, ATP5PO, BCKDHB, CASK, CASKIN2, CDHR1, CDT1, CENPC, CENPN, CETN3, CETP, CHD3, CHST3, CLEC16A, CLEC1B, CLEC2B,
CLTA, COPB2, CPD, CSF2RA, CTNNAL1, CUL3, CWH43, DNAJB1, DNPH1, DSP, EED, EFNB1, ELK4, EML3, ENPP4, ERLIN1, FAM135A, FAM182B, FASTKD1, FKBP1A, FPGS, GABRP, GMFB, GRID2, GTF2IRD1,
GTF3A, HDLBP, HFE, HSPH1, IGHM, IQSEC3, KANSL1L, KAZN, LHX1, MACF1, MELK, NGRN, OAZ2, PIK3R4, PNLIPRP2, PTK2B, RFX5, SMC4, SPINK2, SRC, ST3GAL6, ST8SIA2, SUGCT, TALDO1, TANC2,
TIMCC, TMEM132A, TMEM161A, TNFRSF21, TP53AIP1, ZNF669, ZNF783, ZNF79, ZNHIT2, ZNHIT3, ZNHIT6, ZWINT
